Organism: Homo sapiens
Source: BioGRID ORCS
Library: BARBEKO sgRNA library (Cytosine Base Editing-Mediated Gene KnockOut, knockout, AncBE4max)
Format: Pool, positive and negative selection
Genes scored: 17833
Analysis: ZFCiBAR
Hit criterion: Score.1 (FS (Fitness Score)) < -3.0 OR Score.1 (FS (Fitness Score)) > 3.0
Study: Xu P (2021), PMID 34155407

Hits (1149):
NFS1, PDE12, ZFC3H1, ZNHIT2, HSD17B12, SF3B4, LIPT2, PELO, DDX24, SMC4, EIF2B2, POLR1F, TRAPPC1, HEXIM1, RNF113A, RUVBL1, YAE1, PPCS, UHRF1, EIF3G, NDUFB4, MED11, BCR, YARS2, CDC16,
GINS2, SRSF1, PSMB5, TRIAP1, PHB2, CDC73, COX11, ISCA2, TRNAU1AP, SNAPC2, TUBG1, WDR83, TXNL4A, METTL17, MRPS26, PSMC2, MRPS18C, AFG3L2, RBFA, POLR3D, AHCYL1, SARS1, SF3B2, CIAO1, MRPL33,
WDR77, XPO1, DHX35, SART3, GRWD1, SCO1, PDCD7, EXOSC4, MAX, MEPCE, CYC1, MCM5, HSPA9, MYC, TRMT112, MRPL34, CLNS1A, RPS19, SNRPE, OGT, NDUFB9, SRSF3, PES1, PSMG3, UBE2N,
WDR12, RARS2, RABGGTA, RPS5, RPS29, LAMTOR2, CACTIN, KLF1, TOMM22, TIMM13, RPL23, RPL13A, GTF3C1, SYS1, NELFB, CDK7, MRPL11, OIP5, RAN, CCDC86, TICRR, FNTB, MRPL18, RPL7, RBX1,
RPS4X, SMG7, RAD1, PDSS2, ATP6V0B, ISG20L2, SCO2, EMG1, COPA, SNAPC5, RPL24, PSMA1, NDUFAF3, GLRX5, PFDN6, THAP1, MCM2, PDRG1, RIOK2, UTP23, SUPT5H, RPS8, RNF168, CSTF3, CARS2,
EIF3B, EIF4A1, RPLP2, NDUFV2, AK6, DONSON, FXN, TOP1, NAA30, UPF1, CDC20, TYMS, GADD45A, WNK1, MRPS22, MRPL45, CENATAC, MRPL38, NOP53, CDS2, USP39, TRAPPC8, ANAPC15, RPS18, IPO7,
TRMT61A, EIF2AK4, BCAS2, COX18, ATPAF2, NRBP1, GPKOW, MED14, WDR74, UTP25, UQCRC1, SURF6, RPS28, SARS2, NAE1, VPS72, AAMP, SLC16A1, MED12, EMC7, SF3A2, PPAN, CCNA2, TTI2, TOE1,
XRN1, HARS1, DYNLRB1, TNPO1, UTP15, PPP1R35, PRPF38B, MTPAP, MCUR1, RPS23, PHF5A, MRPL10, AATF, SLC7A6OS, NUDCD3, MTHFD1, FCF1, PLK1, PREB, TSEN54, INTS5, RPS11, YKT6, MRPL43, CAD,
GPATCH1, DTYMK, NUFIP1, MRPL52, HSF1, ELP5, SNW1, MED9, EIF3I, MCM3, BOP1, HAUS3, BUB3, COX8A, CHAF1A, POLR2A, NDUFB10, GOSR2, NUP88, WDR25, PSMB3, AFG2B, MRPS9, NOL12, COX15,
MRPL3, RFC3, NAMPT, RPS20, RNASEH1, NDUFB11, AP2S1, TUBB, PSMD4, USB1, EMC3, MARS2, DHX33, RRS1, CTNNBL1, SLC30A9, SKIC8, GATC, ZNF830, RPS2, TAFAZZIN, RFT1, MRPS15, GTF3C4, SSBP3,
NDUFB2, MCAT, RBM22, TMED10, TAF1C, MED19, NOM1, RNPC3, TRMT6, FDX2, SNRNP27, HJURP, XPO5, RANGAP1, MDN1, TUBA1B, GINS4, RBBP4, POLE, ATL2, TUBGCP5, ATR, GAR1, CDC40, MEN1,
WDR82, MED20, ALG1, STAT5B, CTU2, PSMC1, CCT3, ATP5PB, ATP1B3, RPL4, RGP1, FAU, NDUFAB1, TERF2, ZNF808, METTL14, PRORP, RPL10, POLR2G, GEMIN5, RPL31, EHMT1, YY1, CENPA, TUT1,
EIF2B5, WDR48, NKAP, CHCHD1, SHC1, YEATS4, TGS1, ZNF622, CENPT, NOC4L, PLK4, EXOSC2, TUBGCP6, NUP133, DNTTIP1, RBM8A, UBL5, ANAPC4, HEATR3, SNRPB, GTF2H3, RPS27A, CDIPT, POLR2I, ZMYM3,
HBS1L, EP300, MRPL16, FANCM, DDX3X, SMARCC1, RPL17, EXOSC1, DCTN2, PSIP1, TSFM, DPH2, WDR43, KMT2B, C19orf53, MRPL19, WDR3, BCL2L1, XRCC5, DNAAF10, INTS11, TIMM50, PGD, BOD1L1, MED28,
KIN, EIF4G1, TFB2M, IER2, TFRC, CHKA, TIMMDC1, MRPS2, PHIP, RPL18A, DCTN3, HIC2, INTS8, MED18, SUPV3L1, TBCB, DNAJC17, SNF8, GARS1, PISD, ZMYND8, SCD, RPUSD4, RRP12, POLR2B,
DNAJC9, CTC1, POLR1C, TXN2, MCM6, VPS35, NUFIP2, CAMLG, TTC1, MRPS11, ERCC1, FNTA, PRPF19, MRPL51, TINF2, WDHD1, PAF1, SNRNP40, MED24, CENPI, FARSB, LEO1, EXOSC3, TSR2, LUC7L3,
NCBP2, MAPK14, AHCY, CENPE, ATP6V1A, ORC1, NACA, RSL24D1, RPL10A, COQ5, UBA1, GCSH, RBM33, ROMO1, COA3, DOLK, ABT1, EIF5A, NDUFB6, SF3A1, MRPS5, ELL, UNC45A, WAC, SMARCB1,
RPLP0, DDX18, ISCU, ATP5MG, NOP2, DARS2, MBD3, UBE2I, GEMIN6, NCAPH2, MAD2L2, EIF2B4, PFAS, SKA3, TUBE1, CTR9, CUL1, TAF11, TUBGCP4, THAP11, SEPHS2, DCAF7, PAFAH1B1, PSMD8, MASTL,
DDI2, KRI1, MRPS35, CPSF2, DHX30, MAK16, PFDN5, SRSF7, RAD51C, NRDE2, MRPS18A, DLST, MED21, ANAPC5, BYSL, GPN1, XAB2, INTS15, DCP2, PSMB6, INTS1, TRAPPC4, INTS10, TPT1, SDAD1,
IMP3, DDHD1, MED17, PMPCB, EEF2, STARD7, EIF4ENIF1, BNIP1, MPV17L2, PSMA4, CSNK1A1, CHEK1, IARS1, KDM1A, ZFP91, ELP4, TEN1, COX10, PSMC4, SOD2, MRPL53, CINP, HARS2, SNRNP25, DDX10,
DDOST, GPN3, COASY, DNM1L, PYROXD1, EMC4, RRP1, TAF5, LONP1, TIMM22, DDX56, RNMT, CUL3, DNAJA3, RRM2, RIOK1, TEDC2, CDK12, SNRPC, PITRM1, NDUFC1, NAPA, CCNK, POLG, SAE1,
COA6, PPP1R15B, RPS15, YLPM1, SASS6, NEDD8-MDP1, RAD9A, POLG2, RNPS1, RPL7L1, RPRD2, C1QBP, MNT, MRPS10, RPS12, PCYT2, MRPL37, TCOF1, SMU1, EXOSC7, POLE2, SRP54, BCS1L, ADSS2, CCND3,
UMPS, TADA2B, EIF2B3, ZC3H13, RPS13, DDX5, PRPF31, RNASEK, SFPQ, NUCLEOLIN, VMA22, PMVK, CDK9, RCOR1, LAGE3, SPOP, CARS1, BTAF1, EFR3A, RPL13, GRSF1, RPS3, MAP2K3, RPUSD3, SMCHD1,
HNRNPU, TKT, LENG1, MRPL47, NOC3L, SLC25A26, CDC6, PAGR1, GATA1, IMP4, TUBG2, CDC23, FBL, NOP16, MTFMT, TAF8, GPN2, EIF2S3, SF3B1, QARS1, RPL23A, HTATSF1, DBF4, SPOUT1, NAA50,
TPX2, TRMT5, HYOU1, RPS19BP1, TAF12, PET117, NDUFAF5, IWS1, RNASEH2C, ARFRP1, SMARCD1, ARMC7, KPNB1, IDH3A, KCMF1, NDUFS1, PRMT5, USPL1, ELAVL1, CAPZB, NPLOC4, NDUFA2, PELP1, VPS13D, ADSL,
WDR18, SRSF11, MRPL12, DDX49, CLSPN, TMA16, TEFM, BRF2, EIF2S2, INPPL1, POLR2J, UTP20, MED27, DPAGT1, NCAPH, PRPF8, LAS1L, INO80B, HINFP, MICOS13, MRPS30, RPL12, CYB5B, HUS1, AARS2,
GNB1L, RPL3, TP53RK, NOP14, WBP4, KDSR, AKIRIN2, ZFAT, CHMP2A, UROD, POLR1H, PDXK, SSRP1, TMX2, TIMM9, MAD2L1BP, MVK, DCTN6, RAE1, RPP40, DKC1, DNAJC21, RBMX2, UQCC1, DCTN5,
MRPS24, SON, ATP2A2, ASH2L, MCMBP, NDOR1, ATP1A1, NCOR2, MRPL44, HK2, RMP24, UBTF, SAMM50, CDC123, ASF1A, MTBP, KIF4A, RPP38, CENPU, HAUS4, SLBP, IDH3B, SLC20A1, CPSF1, API5,
RPLP1, CAB39, EWSR1, PGAM1, PABPN1, PTPMT1, ANAPC2, DNLZ, MED30, CHMP4B, ELP6, EIF3D, RAB5IF, MRPL39, REXO2, MED31, E2F4, PHAX, PSMG4, WDR46, TRAPPC3, TRUB2, INCENP, PLRG1, RRAGA,
DDX11, ZMAT5, COA5, SIN3A, EIF1AX, PTTG1, NUP62, RAD51D, TRIM37, TSLIG1, GATAD2A, UFSP2, CDK13, CIAPIN1, MMS19, TADA1, XRCC6, RUVBL2, CHTF18, VPS16, TFG, GTF2F2, PPWD1, EXOSC6, RBMX,
DNAJC8, GINS1, COPE, DDX28, IK, CDC25A, PRP4K, MAU2, MBTPS2, EIF3F, MRPL9, CENPK, TIPIN, ARCN1, HUWE1, TBCC, CNOT3, TCP1, CHORDC1, NUP54, HEMK2, ERH, RTN4IP1, CDCA5, MRPS6,
MTG2, ATP6V0C, ELAC2, UBA52, WBP1, ATXN7L3, IMMT, SNIP1, ACLY, SUGT1, DCTN1, ABHD11, EARS2, RPL15, SYNCRIP, PSMF1, RPL17-C18orf32, RPS14, WARS2, AGPAT5, ISY1-RAB43, ACTL6A, COPZ1, ARIH1, RAB7A,
SLC35A1, COG8, DHODH, CRNKL1, QRSL1, VPS29, RAVER1, PPP4R2, ERCC2, DIDO1, SPC25, ACTR1A, TOMM20, SRP72, RANBP9, DYNC1H1, EXOSC5, SS18L2, TTI1, EIF4E2, CEMIP, UPF2, TNPO3, FASTKD5, POLA2,
PSMB4, PSMC6, KIF23, SMG6, PABIR1, UBE2M, MRGBP, SSU72, TRA2B, DCAF1, CCNQ, ATP6V1H, RBM7, CCT4, ARID1A, TAF6, UQCRC2, MTHFD2, NXF1, ESPL1, POLR1G, TERT, DDX54, POLR1E, SHQ1,
EIF4B, ERAL1, GTF2H4, VPS54, SPDL1, NDUFB3, MCM7, FOSL1, LTO1, ATP5PO, DPH1, RPL36A, AEBP2, REV3L, NAF1, TSEN34, RIC1, MCM4, MYB, GTF2H1, CHAF1B, PPIL1, SUPT6H, KTI12, ZC3H18,
NOP56, RAD17, DAP3, CLASRP, NDUFB5, UTP3, ALDOA, TIMELESS, CSTF1, SAFB, CDK1, SPCS2, GABPA, SLC29A4, EIF4A3, RPL11, RRN3, RPS9, MRPL17, DNAJA4, ZNHIT6, SMC3, UBE2H, CDT1, AASDHPPT,
ANAPC11, FLII, NEMF, ELOF1, PARS2, PPIH, NFE2, SDE2, RREB1, DDIAS, HSPA5, MRPL21, RPRD1B, PSMA2, RPL8, GNL3L, SMG5, MTIF3, LETM1, BAZ1B, PPCDC, SLC30A1, MARS1, FANCF, MVD,
PSMD11, GET1, ATP5MF, CABIN1, OTUD5, RPL32, U2SURP, GTPBP8, IRF2BP2, DDX19A, NOP10, PSMC5, PSMA7, PGLS, RSPO3, COG4, CWC15, TBCD, LAP3, UFL1, COX6A1, NSMCE4A, MRPS28, FBXO28, CSE1L,
CIAO3, SCAP, FARSA, CWC22, SHOC2, MCRS1, DNAAF2, RBM42, PCNA, DPY30, VPS53, UBR5, GRPEL1, RAD21, SNAPC4, URM1, MIIP, SETDB1, STX5, PMF1, PRPF4, RCC1, FAM32A, RFK, VSTM5,
SRP14, NUP85, ELOC, ACTR3, DBR1, DMRT3, SURF1, EIF3A, JMJD1C, MRPL58, NDUFB8, LMO2, WDR75, ATXN2L, NUP153, LIPT1, NAA25, UBA2, LSM4, KPRP, MRPL46, CCNH, QRICH1, GAB2, RPL28,
PDCL, RBM25, USP8, BORA, KLC2, SETD1B, RAB36, SRSF10, PCM1, GABPB1, DHX9, SLIRP, ITPK1, RMI2, ARPC3, NDUFV1, EEFSEC, NONO, WDR1, NCKAP1L, YJU2B, POLRMT, ELOB, ZNF592, LSM7,
INTS4, SMNDC1, PPP1R7, KIF20A, NMD3, MAT2A, KDM8, PPP1R12A, SPATA2, PDSS1, ZBTB11, PPP4C, CCT8, VPS28, SF1, NDC80, UTP18, RPL19, CHMP6, TRPM7, ATP6V1B2, CCNB1, PLXNC1, DNAAF5, DHX15,
PAXBP1, BSN, CALY, WRN, APOL6, negConGene43, UPK3A, TNFAIP2, DECR2, SIK3, aavs1Gene25, HECW2, ZNF346, SLC43A1, CLVS1, ETFB, ARHGEF7, PBX1, ENPP7, ETS2, TREM2, TMEM123, PLGRKT, PLA2G1B, ELF3,
TAS1R3, VPS26B, KIF21A, STRA6, NPRL2, TLR10, AGO2, HDHD5, UBE4B, TNFRSF11B, JUND, KRTAP4-3, DDIT4, PLAUR, TEX101, CREBBP, SESN2, LMO1, PHF7, SLC38A12, ADPRHL1, RNF122, C2, DRAXIN, MMADHC,
DCK, ENTHD1, ASXL3, PRKACG, ZNF165, HNRNPAB, ZCWPW1, COL14A1, TBC1D24, ZGPAT, ZNF431, TRMT11, OSBPL9, FGFRL1, KCTD21, TRPS1, OR56A1, ADAM29, MAGEE2, PRPF40B, SLC25A1, EMP1, ULK3, ACBD6, ANGPTL5,
PDGFD, SGIP1, CLRN3, ZMYND15, TMEM132A, FKBP2, RCCD1, POLD4, GH1, SCNN1B, PTK2, ATP9A, DEFB113, TRPV1, ZNF469, PNLIPRP1, YWHAG, MAP4K3, RARA, HMX3, negConGene124, SLC2A10, MTHFR, MAP4K5

Screen: Cell-essential genes and growth restrictive genes in K-562
Authors used their newly developed DSB-independent, genome-wide CRISPR screening method, termed iBARed cytosine base editing-mediated gene KO (BARBEKO).|Authors used a cytosine base editing enzyme to generate KOs instead of a method relying on DSBs, allowing screening at higher MOI with smaller cell populations
Cells: K-562 (Chronic Myeloid Leukemia Cell Line)
Setup: Timecourse, 30 Days
Phenotype: cell proliferation
